ciclosporin-261
Homo sapiens, Enrichr library Old CMAP

Set type: genes differentially expressed after treatment with a drug or compound
Resource: http://www.broadinstitute.org/cmap/

Up-regulated or higher (100):
- TAOK2 (TAO kinase 2)
- CFAP70 (cilia and flagella associated protein 70)
- CDC6 (cell division cycle 6)
- ZNRF4 (zinc and ring finger 4)
- ID3 (inhibitor of DNA binding 3)
- FAM174B (family with sequence similarity 174 member B)
- ATXN8OS (ATXN8 opposite strand lncRNA)
- OR1G1 (olfactory receptor family 1 subfamily G member 1)
- NOX1 (NADPH oxidase 1)
- KIZ (kizuna centrosomal protein)
- SERPINF1 (serpin family F member 1)
- MALL (mal, T cell differentiation protein like)
- ENG (endoglin)
- CHAC1 (ChaC glutathione specific gamma-glutamylcyclotransferase 1)
- OR7E47P (olfactory receptor family 7 subfamily E member 47 pseudogene)
- LST1 (leukocyte specific transcript 1)
- DNAJB9 (DnaJ heat shock protein family (Hsp40) member B9)
- ESR1 (estrogen receptor 1)
- SIGLEC5 (sialic acid binding Ig like lectin 5)
- LAPTM5 (lysosomal protein transmembrane 5)
- TRMO (tRNA methyltransferase O)
- YJU2B (YJU2 splicing factor homolog B)
- ADAM22 (ADAM metallopeptidase domain 22)
- CRLF2 (cytokine receptor like factor 2)
- YIPF6 (Yip1 domain family member 6)
- SLC7A11 (solute carrier family 7 member 11)
- ARHGAP19 (Rho GTPase activating protein 19)
- BMAL1 (basic helix-loop-helix ARNT like 1)
- HLA-C (major histocompatibility complex, class I, C)
- ZNF460 (zinc finger protein 460)
- HERPUD1 (homocysteine inducible ER protein with ubiquitin like domain 1)
- KRT6B (keratin 6B)
- SIGLEC7 (sialic acid binding Ig like lectin 7)
- MED18 (mediator complex subunit 18)
- PIP5K1A (phosphatidylinositol-4-phosphate 5-kinase type 1 alpha)
- ULBP2 (UL16 binding protein 2)
- GM2A (ganglioside GM2 activator)
- SSR3 (signal sequence receptor subunit 3)
- PRG3 (proteoglycan 3, pro eosinophil major basic protein 2)
- RNF41 (ring finger protein 41)
- ARFRP1 (ARF related protein 1)
- IFT122 (intraflagellar transport 122)
- GMEB1 (glucocorticoid modulatory element binding protein 1)
- USE1 (unconventional SNARE in the ER 1)
- CNPPD1 (cyclin Pas1/PHO80 domain containing 1)
- FKBP14 (FKBP prolyl isomerase 14)
- APOLD1 (apolipoprotein L domain containing 1)
- PPP2R2D (protein phosphatase 2 regulatory subunit Bdelta)
- SLC33A1 (solute carrier family 33 member 1)
- SOX21 (SRY-box transcription factor 21)
- MZF1 (myeloid zinc finger 1)
- APBA2 (amyloid beta precursor protein binding family A member 2)
- GNL3L (G protein nucleolar 3 like)
- KIR2DL3 (killer cell immunoglobulin like receptor, two Ig domains and long cytoplasmic tail 3)
- ARMH3 (armadillo like helical domain containing 3)
- FCN2 (ficolin 2)
- AP3D1 (adaptor related protein complex 3 subunit delta 1)
- EIF4EBP2 (eukaryotic translation initiation factor 4E binding protein 2)
- TP53I11 (tumor protein p53 inducible protein 11)
- PCGF1 (polycomb group ring finger 1)
- FNDC3A (fibronectin type III domain containing 3A)
- TRAFD1 (TRAF-type zinc finger domain containing 1)
- PDE4DIP (phosphodiesterase 4D interacting protein)
- VRK3 (VRK serine/threonine kinase 3)
- SLC11A1 (solute carrier family 11 member 1)
- LOC399491
- ARPC4 (actin related protein 2/3 complex subunit 4)
- MYO1F (myosin IF)
- ATM (ATM serine/threonine kinase)
- ATP6V0A1 (ATPase H+ transporting V0 subunit a1)
- TIMM44 (translocase of inner mitochondrial membrane 44)
- GALR3 (galanin receptor 3)
- FAM120C (family with sequence similarity 120 member C)
- SPSB3 (splA/ryanodine receptor domain and SOCS box containing 3)
- CASR (calcium sensing receptor)
- PCSK7 (proprotein convertase subtilisin/kexin type 7)
- SIRT5 (sirtuin 5)
- BCAM (basal cell adhesion molecule (Lutheran blood group))
- PAIP2B (poly(A) binding protein interacting protein 2B)
- RRBP1 (ribosome binding protein 1)
- PPP1R10 (protein phosphatase 1 regulatory subunit 10)
- CARTPT (CART prepropeptide)
- HTR1B (5-hydroxytryptamine receptor 1B)
- ZNF557 (zinc finger protein 557)
- SEC24D (SEC24 homolog D, COPII component)
- TMF1 (TATA element modulatory factor 1)
- TLN2 (talin 2)
- ARNT (aryl hydrocarbon receptor nuclear translocator)
- ZNF358 (zinc finger protein 358)
- A4GNT (alpha-1,4-N-acetylglucosaminyltransferase)
- ANG (angiogenin)
- WNT7A (Wnt family member 7A)
- TRIO (trio Rho guanine nucleotide exchange factor)
- HGSNAT (heparan-alpha-glucosaminide N-acetyltransferase)
- GREB1L (GREB1 like retinoic acid receptor coactivator)
- BRAP (BRCA1 associated protein)
- PGM3 (phosphoglucomutase 3)
- CYP2J2 (cytochrome P450 family 2 subfamily J member 2)
- DCAF8 (DDB1 and CUL4 associated factor 8)
- FCAR (Fc alpha receptor)

Down-regulated or lower (100):
- PHOX2A (paired like homeobox 2A)
- KIR2DL5A (killer cell immunoglobulin like receptor, two Ig domains and long cytoplasmic tail 5A)
- KDM8 (lysine demethylase 8 (putative))
- IL10RA (interleukin 10 receptor subunit alpha)
- CENPC (centromere protein C)
- ADAMTS5 (ADAM metallopeptidase with thrombospondin type 1 motif 5)
- MAB21L4 (mab-21 like 4)
- KRT75 (keratin 75)
- MAGEA5P (MAGE family member A5, pseudogene)
- MAOB (monoamine oxidase B)
- MMP2 (matrix metallopeptidase 2)
- BCAS1 (brain enriched myelin associated protein 1)
- FNDC11 (fibronectin type III domain containing 11)
- CGA (glycoprotein hormones, alpha polypeptide)
- IL13 (interleukin 13)
- TMEM121 (transmembrane protein 121)
- CLEC4E (C-type lectin domain family 4 member E)
- AHR (aryl hydrocarbon receptor)
- MCHR1 (melanin concentrating hormone receptor 1)
- JAM2 (junctional adhesion molecule 2)
- ARHGAP45 (Rho GTPase activating protein 45)
- ATP8B2 (ATPase phospholipid transporting 8B2)
- ZDHHC8BP (ZDHHC8B, pseudogene)
- HCG9 (HLA complex group 9)
- OR12D3 (olfactory receptor family 12 subfamily D member 3)
- MS4A6A (membrane spanning 4-domains A6A)
- LOC100293532
- S100A3 (S100 calcium binding protein A3)
- CD27 (CD27 molecule)
- LIM2 (lens intrinsic membrane protein 2)
- LIAS (lipoic acid synthetase)
- ARHGEF28 (Rho guanine nucleotide exchange factor 28)
- ASIP (agouti signaling protein)
- CEBPE (CCAAT enhancer binding protein epsilon)
- ZNF552 (zinc finger protein 552)
- ZNF639 (zinc finger protein 639)
- TPST2 (tyrosylprotein sulfotransferase 2)
- SPINK2 (serine peptidase inhibitor Kazal type 2)
- ITGA5 (integrin subunit alpha 5)
- ETS1 (ETS proto-oncogene 1, transcription factor)
- FLVCR2 (FLVCR choline and putative heme transporter 2)
- LINC01711 (long independently transcribed non-coding RNA 1711)
- PSG7 (pregnancy specific beta-1-glycoprotein 7)
- OMG (oligodendrocyte myelin glycoprotein)
- TMEM140 (transmembrane protein 140)
- PPARG (peroxisome proliferator activated receptor gamma)
- LOC100286937
- L1TD1 (LINE1 type transposase domain containing 1)
- C8B (complement C8 beta chain)
- HSD17B14 (hydroxysteroid 17-beta dehydrogenase 14)
- SAP30L-AS1 (SAP30L and GALNT10 antisense RNA 1)
- MAST3 (microtubule associated serine/threonine kinase 3)
- NRSN2 (neurensin 2)
- IFNA5 (interferon alpha 5)
- HSPA1L (heat shock protein family A (Hsp70) member 1 like)
- UNC93B1 (unc-93B1 regulator of TLR signaling)
- CA9 (carbonic anhydrase 9)
- RPL10L (ribosomal protein L10 like)
- CTLA4 (cytotoxic T-lymphocyte associated protein 4)
- SLC8B1 (solute carrier family 8 member B1)
- RAPGEFL1 (Rap guanine nucleotide exchange factor like 1)
- GUCA2A (guanylate cyclase activator 2A)
- PLEKHA2 (pleckstrin homology domain containing A2)
- SYNGR4 (synaptogyrin 4)
- DRC9 (dynein regulatory complex subunit 9)
- PRAME (PRAME nuclear receptor transcriptional regulator)
- CYP2B7P (cytochrome P450 family 2 subfamily B member 7, pseudogene)
- LOC285830
- ACSBG2 (acyl-CoA synthetase bubblegum family member 2)
- DBR1 (debranching RNA lariats 1)
- XAF1 (XIAP associated factor 1)
- WT1-AS (WT1 antisense RNA)
- NDN (necdin, MAGE family member)
- KRTAP1-1 (keratin associated protein 1-1)
- SLC1A2 (solute carrier family 1 member 2)
- SMPD2 (sphingomyelin phosphodiesterase 2)
- BBOF1 (basal body orientation factor 1)
- S100A1 (S100 calcium binding protein A1)
- OPRK1 (opioid receptor kappa 1)
- MOGAT2 (monoacylglycerol O-acyltransferase 2)
- NPTX1 (neuronal pentraxin 1)
- ABCG4 (ATP binding cassette subfamily G member 4)
- CH25H (cholesterol 25-hydroxylase)
- LRP4 (LDL receptor related protein 4)
- ASCL3 (achaete-scute family bHLH transcription factor 3)
- CD38 (CD38 molecule)
- KRT6A (keratin 6A)
- IL2RB (interleukin 2 receptor subunit beta)
- RAB33A (RAB33A, member RAS oncogene family)
- RSPH6A (radial spoke head 6 homolog A)
- RASL11B (RAS like family 11 member B)
- NOTCH4 (notch receptor 4)
- MSX1 (msh homeobox 1)
- GTF3C5 (general transcription factor IIIC subunit 5)
- KCNJ2 (potassium inwardly rectifying channel subfamily J member 2)
- GDF5 (growth differentiation factor 5)
- ARHGEF3 (Rho guanine nucleotide exchange factor 3)
- COL6A3 (collagen type VI alpha 3 chain)
- PLEKHA1 (pleckstrin homology domain containing A1)
- KCNQ4 (potassium voltage-gated channel subfamily Q member 4)
